Organism: Mus musculus
Source: Enrichr library Drug Perturbations from GEO
Set type: genes differentially expressed after treatment with a drug or compound
Resource: http://www.ncbi.nlm.nih.gov/geo/

Up-regulated or higher (257):
1200015M12Rik 1200016E24RIK 3930401B19Rik Acod1 Actg1 Adam8 Adgre1 Akr1a1 Akr1b8 Anxa3 Anxa4 Anxa5 Ap3s1 Por Asns Atf3 Atrip B2m Basp1 Bbln Bcl2a1a Blnk Blvrb Bst1 Bst2
Btg1 C2 C3 C78513 Casp1 Casp4 Ccl2 Ccl3 Ccl4 Ccl5 Ccl9 Cd14 Cd274 Cd300lf Cd53 Cebpb Cfl1 Chchd2l2 Chmp5 Clec4d Clec4e Clec4n Clic4 Clu Cndp2
Cox17 Cox7a2l Csde1 Csf3 Csprs Cstb Ctsd Ctsl Ctsz Cxcl16 Cxcl2 Cybb Cyfip1 Dab2 Ddit3 Dusp1 E430024C06RIK Efhd2 Ehd1 Eif1 Ell2 Esd Fabp5 Fam20c Fau
Fcer1g Fcgr1 Ftl1 Fyb1 Gabarap Gba1 Gch1 Ghitm Glrx Gm5805 Gng5 Gpr137b H1f2 H2-D1 H2-K1 H2-L H2-T23 H2ac18 H2bc13 H2bc4 H3f3a Hax1 Hck Hcls1 Hilpda
Hmga1b Hmox1 Cpd Ier3 Ifi202b Ifi211 Ifi27l2a Ifi44 Ifih1 Ifit1 Ifit2 Ifitm6 Ifrd1 Igf2bp2 Il1a Il1b Il1rn Il7r Irf7 Isg15 Isg20 Itga5 Itgam Jund Kcnn4
Lasp1 Lcn2 Lcp2 Lgals1 Lgals3bp Lgals9 Lilrb4a Litaf LOC100041885 Lrp10 Lrpap1 Lrrfip2 Lst1 Marcksl1 Mcl1 Mcoln2 Mdm2 Mid1ip1 Mmp9 Mndal Mrpl27 Mrpl45 Mrpl52 Ms4a6d Msn
Msr1 Mt1 Mt2 Myadm Myl6 Myof Ncf4 Nfkb1 Nfkbia Nfkbib Nfkbiz Niban2 Ninj1 Myc Npc2 Nrp2 Nupr1 Oas1a Oas3 Oasl1 Oasl2 Odc1 Osgin2 Pdpn Peli1
Pfn1 Phlda1 Plaur Pld3 Plek Plekho2 Plin2 Plk2 Pnp Prdx1 Prdx5 Procr Prr13 Psma6 Psmb6 Psmb7 Psmb8 Psmd8 Psme1 Psme2 Pstpip1 Ptgs2 Ptpn22 Rab11a Rac2
Rap1b Rgl1 Rgs1 Rhoc Rilpl2 Rnaset2a Zfp36 Rnf149 Rnf19b Rsad2 Rtp4 Saa3 Sars1 Sat1 Cd36 Sec61g Selenow Serpinb6a Serpine1 Shisa5 Slc11a1 Slc15a3 Slc2a1 Slc31a2 Slc7a11
Slfn2 Slfn3 Slfn4 Slpi Snx10 Socs3 Sod2 Spryd7 Sqstm1 Srgn Stap1 Tapbp Tmsb10 Tnf Tnfaip2 Tnfrsf1b Tnfsf9 Tnip1 Tpd52 Tpm4 Traf1 Trim25 Trim30a Tspan3 Tspo
Tuba1a Ubc Usp18 Vasp Vegfc Vti1b Zfand5

Down-regulated or lower (343):
6430706D22Rik Acat1 Acsl5 Adam17 ADSS Adss1 Ahcy Ahsa1 Akr1b1 Aldh9a1 Alox5ap Ampd2 Anapc5 Ank Anln Anp32b Anp32e Apex1 Arl6ip1 Arpc2 Asf1b Atp5f1a Atp5f1b Atp5mc3 Atp5mf
Atp5pb Atp6ap2 Aurka Banf1 BC005537 BC094435 Birc5 Bnip3 Bub1 Bub1b C1qbp Cacybp Cadm1 Calr Camk1 Cbfb Ccna2 Ccnb1 Ccnb2 Ccnd1 Ccni Cct2 Cct5 Cd72 Cd74
Cd9 Cdc20 Cdk1 Cdk2ap1 Cdk4 Cenpa Cenpf Cep55 Ckap4 Ckap5 Cks1b Cks2 Clptm1l Clta Cnih4 Colgalt1 Cops3 Cox4i1 Cox7a2 Crip1 Cse1l Csf1r Cst3 Ctsa Ctsb
Cx3cr1 D17H6S56E-5 Dbi Ddx3x Dek Dhcr7 Dhx15 Dnajc8 Dnmt1 Ect2 Eef1a1 Eif3a Eif3b Eif4b Eif4h Eif5 Eif5a Elovl5 Emp3 Ephx1 Erh Ero1a Erp29 Fasn Fdps
Fh1 Fkbp3 Fxyd5 Galnt7 Gapdh Gdi2 Glipr1 Glud1 Gm10335 Gm11847 Gm13430 Gm16374 Gm19579 Gm2710 Gm3579 Gm4076 Gm6788 Gm8225 Gmnn Got2 Gps1 Grn Gsn H1f0 H2ac23
H2ax H2az1 Hacd4 Hexa Hexb Hmgb1 Hmgb2 Hmgcs1 Hmgn1 Hmgn2-ps1 Hmmr Hnrnpa2b1 Hnrnpa3 Hnrnpab Hnrnpf Hnrnph1 Hnrnpk Hnrnpu Hp1bp3 Hprt1 Hsp90aa1 Hsp90b1 Hspa5 Hspa8 Hspd1
Idh2 Idh3g Ifi30 Igfbp4 Impdh2 Incenp Ipo7 Iqgap3 Kif22 Kpna2 Lamp1 Laptm4a Laptm5 Lbr Lgmn Lig1 LOC100504949 LOC630855 Lpl Lrp1 Ly86 Lyz1 Lyz2 Mad2l1 Magt1
Manf Matr3 Mbnl1 Mcm2 Mcm4 Mcm5 Mcm6 Mcm7 Mdh1 Mif Mki67 Mlec Mogs Mrfap1 Msmo1 Mycn Nap1l1 Ncapd2 Ncaph Ncoa4-ps Ndrg1 Ndrg4 Ndufb11 Nop10 Npm1
Nptn Nrm Nrros Nsdhl Nsun2 Nucleolin Nuf2 Nup37 Nutf2 Oat Oaz1-ps Oxct1 Pabpc4 Paics Parp1 Pbk Pcbp1 Pclaf Pcna Pdia3 Pebp1 Phb2 Pkm Plk1 Plp2
Plxnb2 Ppia Ppm1g Prc1 Prpf8 Cap1 Ptma Ptms Ptprc Pttg1 Qdpr Racgap1 Rack1 Rad21 Ran Ranbp1 Rbbp4 Rbbp7 Rbmxl1 Rcc2 Rcn2 Rere Retreg2 Rfc5 Rpa1
Rpl10 Rpl10a Rpl11 Rpl14 Rpl14-ps1 Rpl17-ps10 Rpl3 Rpl7a Rpn1 Rps15a Rps2 Rps27l Rps28 Rps3 Rps3a1 Rps6-ps4 Rrm1 Rrm2 Rtn4 Ruvbl2 S100a4 S100a6 Scd1 Scd2 Sdha
Sephs2 Serinc3 Set Sf3b3 Sft2d1 Shcbp1 Slc16a1 Slc1a5 Slc25a5 Slc30a5 Slc38a2 Smc2 Smc4 Snrpb Snrpd1 Snrpd2 Snrpe Snrpg Snu13 Snx17 Snx5 Spcs3 Sptssa Sqle Srm
Srsf2 Srsf5 Ssr3 Ssrp1 Stard7 Stmn1 Sumo2 Sun2 Supt16 Syce2 Syngr2 Taldo1 Tcp1 Tecr Tfdp1 Tipin Tk1 Tkt Tm6sf1 Tm9sf2 Tm9sf3 Tmco1 Tmem147 Top2a Topbp1
Tpp1 Tra2b Trem2 Trim28 Tuba1b Tubb5 Txndc5 Txnip Tyrobp Uba2 Ube2c Ucp2 Ugt1a10 Vars1 Vdac2 Vkorc1 Xbp1 Xpo1

Set: Lipopolysaccharide 11970143 mouse GSE2002 sample 3603
Study: GSE2002
